Daidzin_NCI-H1573
Homo sapiens, Harmonizome dataset Tahoe Therapeutics Tahoe 100M Perturbation Atlas

Daidzin perturbation in NCI-H1573 cell line (Tahoe Therapeutics)

Set type: drug perturbation
Association: gene-drug perturbation associations by differential expression of gene following drug perturbation
Measurement: gene expression by RNA-seq

Increased expression (100):
FAM13A, MT2A, ARRDC3, PDE8A, LANCL2, THSD4, CYP24A1, MKI67, PDE4D, FNDC3B, LAMC2, FHIP1A, GNPDA1, ATP2B1, P4HA1, UBA6, NGLY1, ITGB1, LMO7, AKAP12, PTPRJ, SOD2, ELL2, KMT2E, CD163L1,
GOLGA4, PABPC1, SLMAP, MT1X, RICTOR, MACF1, ANKRD12, HNRNPU, RAB27B, CEMIP, ADAM17, TPD52, PTPN12, ROBO1, DDX17, RPS6, PITPNC1, SREBF2, SETD5, HNRNPA2B1, MED13L, KMT2C, HELZ, SEMA3C, PPP1R15A,
PPP2R2A, STC1, RABGEF1, ATAD2B, OGA, RPS8, ITGA2, TANC2, NDUFV2, USP47, DNAJC1, NAMPT, ATP13A3, ERC2, PM20D1, PTPRM, DYRK1A, RPL12, SERF2, MSN, PUM2, TPM3, BRWD3, MAP3K20, MYH9,
NR3C1, PTBP2, MARK3, RPS2, S100A9, RNF145, ARHGEF12, FBXL5, TSC22D2, PHF21A, PTK2, ARHGAP21, SEC61G, TNIP1, ANO6, ARHGAP32, CYLD, SCAF11, KRT18, KDM5B, TRA2A, S100A6, TMEM167A, NPTN, RPS6KA3

Decreased expression (100):
- ERO1A (endoplasmic reticulum oxidoreductase 1 alpha)
- EGFR (epidermal growth factor receptor)
- TXNRD1 (thioredoxin reductase 1)
- GAPDH (glyceraldehyde-3-phosphate dehydrogenase)
- LOC112694756 (uncharaterized LOC112694756)
- PKM (pyruvate kinase M1/2)
- PTGS2 (prostaglandin-endoperoxide synthase 2)
- HSPA5 (heat shock protein family A (Hsp70) member 5)
- UBC (ubiquitin C)
- INTS6 (integrator complex subunit 6)
- ARIH1 (ariadne RBR E3 ubiquitin protein ligase 1)
- LDHA (lactate dehydrogenase A)
- GPRC5A (G protein-coupled receptor class C group 5 member A)
- EGR1 (early growth response 1)
- FTH1 (ferritin heavy chain 1)
- TMTC2 (transmembrane O-mannosyltransferase targeting cadherins 2)
- PHLDA1 (pleckstrin homology like domain family A member 1)
- FTL (ferritin light chain)
- HDLBP (high density lipoprotein binding protein)
- AGO2 (argonaute RISC catalytic component 2)
- RPS24 (ribosomal protein S24)
- RPLP1 (ribosomal protein lateral stalk subunit P1)
- PDIA3 (protein disulfide isomerase family A member 3)
- CAV1 (caveolin 1)
- SRRM2 (serine/arginine repetitive matrix 2)
- SEMA4B (semaphorin 4B)
- CEACAM6 (CEA cell adhesion molecule 6)
- TMSB10 (thymosin beta 10)
- ACTG1 (actin gamma 1)
- SLC7A11 (solute carrier family 7 member 11)
- HSP90B1 (heat shock protein 90 beta family member 1)
- SPDYA (speedy/RINGO cell cycle regulator family member A)
- ARF1 (ARF GTPase 1)
- USP34 (ubiquitin specific peptidase 34)
- RPL31 (ribosomal protein L31)
- NABP1 (nucleic acid binding protein 1)
- CANX (calnexin)
- RPL4 (ribosomal protein L4)
- P4HB (prolyl 4-hydroxylase subunit beta)
- EIF1 (eukaryotic translation initiation factor 1)
- ZSWIM6 (zinc finger SWIM-type containing 6)
- RPS25 (ribosomal protein S25)
- IGFBP3 (insulin like growth factor binding protein 3)
- AKR1C1 (aldo-keto reductase family 1 member C1)
- PARP14 (poly(ADP-ribose) polymerase family member 14)
- DYNC1H1 (dynein cytoplasmic 1 heavy chain 1)
- DNAJC3 (DnaJ heat shock protein family (Hsp40) member C3)
- EEF2 (eukaryotic translation elongation factor 2)
- TES (testin LIM domain protein)
- ABLIM1 (actin binding LIM protein 1)
- BTG1 (BTG anti-proliferation factor 1)
- ANXA2 (annexin A2)
- HOMER1 (homer scaffold protein 1)
- CEACAM5 (CEA cell adhesion molecule 5)
- CST3 (cystatin C)
- LRP12 (LDL receptor related protein 12)
- MYOF (myoferlin)
- AGR2 (anterior gradient 2, protein disulphide isomerase family member)
- ANKRD10 (ankyrin repeat domain 10)
- MORF4L2 (mortality factor 4 like 2)
- VDAC1 (voltage dependent anion channel 1)
- SRPRA (SRP receptor subunit alpha)
- GM2A (ganglioside GM2 activator)
- NFE2L2 (NFE2 like bZIP transcription factor 2)
- SMG1 (SMG1 nonsense mediated mRNA decay associated PI3K related kinase)
- SP100 (SP100 nuclear body protein)
- DDX5 (DEAD-box helicase 5)
- SLC9D1 (solute carrier family 9 member D1)
- MYO1E (myosin IE)
- AGAP1 (ArfGAP with GTPase domain, ankyrin repeat and PH domain 1)
- PNRC1 (proline rich nuclear receptor coactivator 1)
- TKT (transketolase)
- PCBP2 (poly(rC) binding protein 2)
- NR4A2 (nuclear receptor subfamily 4 group A member 2)
- ZC3H11A (zinc finger CCCH-type containing 11A)
- POLR2A (RNA polymerase II subunit A)
- HNRNPC (heterogeneous nuclear ribonucleoprotein C)
- RNF213 (ring finger protein 213)
- PGK1 (phosphoglycerate kinase 1)
- GFPT1 (glutamine--fructose-6-phosphate transaminase 1)
- MCL1 (MCL1 apoptosis regulator, BCL2 family member)
- CTNNA1 (catenin alpha 1)
- HYOU1 (hypoxia up-regulated 1)
- CDCP1 (CUB domain containing protein 1)
- UGDH (UDP-glucose 6-dehydrogenase)
- ENO1 (enolase 1)
- RAB7A (RAB7A, member RAS oncogene family)
- ZNF207 (zinc finger protein 207)
- TMEM165 (transmembrane protein 165)
- PPP1R10 (protein phosphatase 1 regulatory subunit 10)
- GRAMD1B (GRAM domain containing 1B)
- LMAN1 (lectin, mannose binding 1)
- CCND1 (cyclin D1)
- CSNK1E (casein kinase 1 epsilon)
- HMGA1 (high mobility group AT-hook 1)
- EIF4G3 (eukaryotic translation initiation factor 4 gamma 3)
- PPP1R15B (protein phosphatase 1 regulatory subunit 15B)
- CDK2AP2 (cyclin dependent kinase 2 associated protein 2)
- ITFG1 (integrin alpha FG-GAP repeat containing 1)
- SCFD1 (sec1 family domain containing 1)
